CPD002 MCF7 6H-avermectin b1a-10.0
Homo sapiens, Enrichr library LINCS L1000 Chem Pert

Set type: genes differentially expressed after treatment with a drug or compound
Resource: https://clue.io/

Up-regulated or higher (64):
CEP76, ZSCAN12, PTK2B, ZP2, PPP2R5D, FPR1, NPY, FADS1, DNAH9, COCH, RENBP, NPY4R, ADH5, HTR3A, ZNF787, ZYX, CAT, ZNHIT6, BCR, ZPBP, EGF, GHRHR, POLE2, ARHGEF18, HAT1,
KLHL22, DLG3, CBLL1, ZRSR2, ZNHIT1, COPS7B, EI24, DTNB, IL27RA, CCND2, EPHB2, CPA2, APEH, POLR1HASP, ACTL7A, POU3F2, NPR2, DDX31, ZNF79, ECD, ATP6V0E1, COX7C, ULK2, KCNF1, ASRGL1,
FBXL12, ZNF84, C2CD5, ZNHIT3, CTRB2, ZNF839, COPS8, ZNF93, ZSCAN16, AP3S2, ZNRF4, ZZEF1, ANK2, EDA

Down-regulated or lower (32):
- ABHD4 (abhydrolase domain containing 4, N-acyl phospholipase B)
- ACBD3 (acyl-CoA binding domain containing 3)
- ACO2 (aconitase 2)
- ANKRD12 (ankyrin repeat domain 12)
- CALCOCO1 (calcium binding and coiled-coil domain 1)
- CAPZB (capping actin protein of muscle Z-line subunit beta)
- CCHCR1 (coiled-coil alpha-helical rod protein 1)
- CCNC (cyclin C)
- CD3G (CD3 gamma subunit of T-cell receptor complex)
- CEP135 (centrosomal protein 135)
- CLN3 (CLN3 lysosomal/endosomal transmembrane protein, battenin)
- COL4A3 (collagen type IV alpha 3 chain)
- DLK2 (delta like non-canonical Notch ligand 2)
- DNASE1L1 (deoxyribonuclease 1 like 1)
- DSP (desmoplakin)
- DTNA (dystrobrevin alpha)
- DTNB (dystrobrevin beta)
- ELK1 (ETS transcription factor ELK1)
- ELK4 (ETS transcription factor ELK4)
- HAVCR1 (hepatitis A virus cellular receptor 1)
- HLF (HLF transcription factor, PAR bZIP family member)
- HLTF (helicase like transcription factor)
- HNRNPL (heterogeneous nuclear ribonucleoprotein L)
- IGHM (immunoglobulin heavy constant mu)
- MBOAT7 (membrane bound acylglycerophosphatidylinositol O-acyltransferase MBOAT7)
- MELK (maternal embryonic leucine zipper kinase)
- MTCL1 (microtubule crosslinking factor 1)
- NOSIP (nitric oxide synthase interacting protein)
- PIN1 (peptidylprolyl cis/trans isomerase, NIMA-interacting 1)
- RAP1GAP (RAP1 GTPase activating protein)
- SLC25A46 (solute carrier family 25 member 46)
- WASHC3 (WASH complex subunit 3)
